Organism: Homo sapiens
Source: Harmonizome dataset LINCS L1000 CMAP Chemical Perturbation Consensus Signatures
Set type: small molecule perturbation
Association: gene-small molecule associations by differential expression of gene following small molecule perturbation
Measurement: gene expression by L1000 assay

Increased expression (186):
POLR1F, CRYGA, PBX3, NDUFAF5, SSBP3, SIGLEC8, GH2, HNRNPC, DNAH2, AKIP1, ONECUT1, RPS6KB1, SLC1A1, RND2, TBCB, GRAMD2B, AGPAT1, HSPA4, KIDINS220, RAB5C, RAP1A, CEPT1, PSG5, CD69, CWC25,
MYO7A, MT3, SCPEP1, TRMT112, GLE1, ART1, HPS5, TEX12, PRORP, KDM3B, RNASE6, TAF10, PSMB3, DDX25, MSX2, DNASE1L3, SIRT4, RRAGB, COX8A, DEPTOR, SYPL1, SAMSN1, DUSP10, CD180, FOXL2,
CDR2L, PMP2, ANKRD13C-DT, GOLGA2P5, SELENOT, FCER2, OXTR, CHD2, SUGP1, POU3F2, ADAM5, HDHD5, APLP1, PCDHGB4, IRF8, RBBP4, PDHB, LSM12, MYF5, KRT12, ARMCX4, CDC50A, HADHB, DOCK10, NUPR1,
CA2, SV2A, SOCS1, CHGB, DIRAS3, ADCY7, LRRC8D, SCUBE3, KDM1A, ANXA6, CSNK2B, COPB2, MECR, CCDC68, TLN1, RAD21, CYP11B1, CITED2, EIF5A, TPM4, CNR1, PPP4R3A, LOC730101, MAPK9, ATG10,
ORC3, OLFM1, TPD52L1, PARVA, BEST2, CNBP, ARL6IP5, NCKAP1L, KCNN3, NFIX, MED1, PRKACA, TAF7, CCDC28B, ZNF415, WDR55, MATR3, FAU, ADRB1, HLA-DQB2, SYT2, PDE6D, RBM4B, PRSS12, SLC66A1,
MAP3K5, DPF3, ATP10D, GPX4, SCGB2A1, SNTB1, GCDH, LRP5, RAB3A, C1QA, ASTN1, CFAP74, IMPG2, PLAAT4, TADA3, GNG3, TEX13A, ABCA1, GABBR2, FRS3, FPGT, PEA15, UBXN4, TMED9, FBXO38,
TPX2, TBC1D29P, ERICH1, CDK9, S100A7, PJA2, NAA15, HIGD2A, CHST4, S100B, PTPN7, FABP2, LINC03124, ATP2B4, RPS24, SUMO4, RIDA, AKT2, POU3F4, KDM5B, PSMC4, HIPK1, FAM66D, SUMO1, NRCAM,
ILRUN, RHOBTB3, AUH, ITGB7, CD164, RPRD1A, PRCC, SPCS1, ACAP1, MROH7, PDCD5

Decreased expression (230):
FOXN3-AS2, ISG20, IL5RA, BIN3, CEP290, LIF, CORIN, FOSL1, STEEP1, ABCC2, KCNK7, STAMBP, BRS3, CCN4, PLEKHG3, UTP14A, ELF5, KERA, OMD, DDX10, DDN, MEPE, ZNF695, FAM186A, HSD11B1,
UPK1A, TOMM34, NOP14, PDX1, DKK1, PPBP, NBL1, TGFBRAP1, VPS35, CAPRIN2, CPA2, AFF2, INTS14, CRHR2, DDI2, PHC2, PER2, MLH3, TMEM62, TNFAIP6, MAST4, TRIP4, CSTF1, MICAL2, DRICH1,
DACH1, KLF10, TECPR2, SEMA4C, BMP5, MANF, CPLX2, BCL2L1, COL5A2, VPS37C, ZFYVE16, SMAD3, COL2A1, SPAG11B, HOMER1, EXOSC10, MGRN1, OR2F2, ALMS1, H2BC13, SLC20A1, CDH9, DET1, ISLR, CXCR2,
DMP1, PHB2, OSBPL2, DGCR5, ZNF142, B3GALT5, ABCC9, RIPK1, COCH, BHLHE40, PNLIPRP1, MOK, AVPI1, SRRD, ALOX12, PRELP, CLCF1, RLN2, USP3, FBXO7, TNN, EIF2D, PLA2G2E, TPSAB1, ATP9B,
ORC5, MCMBP, SHLD2, DNAJB12, EGR4, CILK1, SLC44A4, COL14A1, RUNX1, CCN2, FBLN1, ENTPD4, FBXO4, KLHDC4, TACC2, THG1L, SHOX, OR1G1, FBXW10B, KL, SLC19A1, AQP9, LAMC2, ANPEP, OGN,
YWHAH-AS1, CCDC30, SOCS2, GDF15, TWNK, SPOCK1, CREB5, FSCN2, MAPK4, PDLIM5, FOXJ3, PANK2, FAAH, NDE1, GRIN2B, P3H4, AKAP8, ALDH1A3, CABP5, TNFRSF12A, KLRF1, TGFB3, FGFR1, CSTPP1, KRTAP9-9,
F11R, DUSP6, H2AC8, PALM, STC1, ETV4, FCGR3B, IL22, ZDHHC18, EPB41L5, ANKRD28, UPK3A, XPNPEP1, SLC16A4, IL1B, CCNJ, TUT7, PIGB, GRTP1, ARHGEF2, SLC68A1, RAB11FIP5, MNS1, PTPRD, TIMM17B,
FRK, CDR2, CXCL8, F2RL1, LONRF3, POP7, COMP, ZNF839, THPO, NCK2, IRAK1, THBS3, HHIPL2, TGFBI, CLMN, S100P, TASP1, MAN2A2, PTGS2, BCL2A1, POMT2, REXO4, CLOCK, HEXA-AS1, PHLDA1,
PUM3, INHBA, GALNT1, PF4, PDIA2, GNRH1, CHRNB4, FRAT2, HGSNAT, CHAD, HOXD9, MPHOSPH8, TMEM127, THSD4, EOLA2, SLTM, ERVMER34-1, HMGCS1, KAZALD1, REPS2, TMEM268, ZNF804A, ST8SIA3, CXCR1, NAMPT,
SLC25A37, NHERF4, SLC12A7, RGS12, ATP2B1

Gene set: BRD-K53458780
